Set: LJP006 HS578T 24H-QL-X-138-0.12
Species: Homo sapiens
Database: Enrichr library LINCS L1000 Chem Pert
Set type: genes differentially expressed after treatment with a drug or compound
Resource: https://clue.io/

Up-regulated or higher (56):
TM4SF1, LMO3, PXDC1, ARID5B, NUPR1, G0S2, CFB, TXNIP, C6orf62, CD59, MFAP2, GFOD1, COBL, NNMT, FN1, GPX3, OBSL1, COG5, MARCKS, RBKS, TNFRSF11B, CEMIP, SYNGR3, CEBPD, CHI3L1,
GOLGA8A, XIST, APOD, PDE8B, TPD52L1, TUSC3, ECHDC2, PLA2G7, ID4, RBP4, ABAT, H2BC5, SLC1A1, MFGE8, FHL1, JUN, ATXN1, SERPINA3, ASNS, PDLIM5, CYP1B1, ADAMTS1, EFNB2, EGR2, IGFBP1,
SDC2, AKR1C1, FOSB, SLC38A1, FABP4, DSP

Down-regulated or lower (43):
CENPU DCK EIF5 KPNA2 GATM BMP2 CDC25A MTUS1 HOPX AURKB CAMK2N1 SNAP25 TOB1 GTSE1 NET1 DTL AK4 TCN1 PCCB TK1 TIMELESS MYBL2 CXCL14 PLK1 MCM4
FOXM1 APOBEC3G TBX2 PLTP JCHAIN SHCBP1 POLE3 H1-0 TYMS CDC6 HLA-DQA1 PRPF4 GINS1 PNP BIRC5 RNF167 NCAPG RRM2
